Gene set: BRD-K51816706_-666_HEPG2_6.0_h_10.0_um
Species: Homo sapiens
Database: Harmonizome dataset LINCS L1000 CMAP Signatures of Differentially Expressed Genes for Small Molecules
Set type: small molecule perturbation
Association: gene-small molecule associations by differential expression of gene following small molecule perturbation
Measurement: gene expression by L1000 assay

Increased expression (105):
- 1060P11.3
- ADM (adrenomedullin)
- AKAP12 (A-kinase anchoring protein 12)
- AKR1B10 (aldo-keto reductase family 1 member B10)
- ALDH1A1 (aldehyde dehydrogenase 1 family member A1)
- ALDH1A3 (aldehyde dehydrogenase 1 family member A3)
- APOLD1 (apolipoprotein L domain containing 1)
- AQP3 (aquaporin 3 (Gill blood group))
- ARAP2 (ArfGAP with RhoGAP domain, ankyrin repeat and PH domain 2)
- AREG (amphiregulin)
- ASNS (asparagine synthetase (glutamine-hydrolyzing))
- ATF3 (activating transcription factor 3)
- CACNA1D (calcium voltage-gated channel subunit alpha1 D)
- CCN1 (cellular communication network factor 1)
- CCN2 (cellular communication network factor 2)
- CCNE2 (cyclin E2)
- CDKN1A (cyclin dependent kinase inhibitor 1A)
- CFLAR (CASP8 and FADD like apoptosis regulator)
- COL6A2 (collagen type VI alpha 2 chain)
- CYP1A1 (cytochrome P450 family 1 subfamily A member 1)
- CYP1B1 (cytochrome P450 family 1 subfamily B member 1)
- DDIT4 (DNA damage inducible transcript 4)
- DEPP1 (DEPP autophagy regulator 1)
- DUSP1 (dual specificity phosphatase 1)
- DUSP2 (dual specificity phosphatase 2)
- DUSP5 (dual specificity phosphatase 5)
- DUSP6 (dual specificity phosphatase 6)
- EDN1 (endothelin 1)
- EEF1A2 (eukaryotic translation elongation factor 1 alpha 2)
- EGR1 (early growth response 1)
- EGR2 (early growth response 2)
- EGR3 (early growth response 3)
- EMP1 (epithelial membrane protein 1)
- EPHA2 (EPH receptor A2)
- FABP7 (fatty acid binding protein 7)
- FAM107A (family with sequence similarity 107 member A)
- FOS (Fos proto-oncogene, AP-1 transcription factor subunit)
- FOSB (FosB proto-oncogene, AP-1 transcription factor subunit)
- FOSL1 (FOS like 1, AP-1 transcription factor subunit)
- FOSL2 (FOS like 2, AP-1 transcription factor subunit)
- G6PD (glucose-6-phosphate dehydrogenase)
- GADD45A (growth arrest and DNA damage inducible alpha)
- GADD45B (growth arrest and DNA damage inducible beta)
- GALNT7 (polypeptide N-acetylgalactosaminyltransferase 7)
- GEM (GTP binding protein overexpressed in skeletal muscle)
- GSDME (gasdermin E)
- HBEGF (heparin binding EGF like growth factor)
- HES1 (hes family bHLH transcription factor 1)
- ICAM1 (intercellular adhesion molecule 1)
- ID2 (inhibitor of DNA binding 2)
- IER2 (immediate early response 2)
- IER3 (immediate early response 3)
- IGF1R (insulin like growth factor 1 receptor)
- JAG1 (jagged canonical Notch ligand 1)
- JUN (Jun proto-oncogene, AP-1 transcription factor subunit)
- JUNB (JunB proto-oncogene, AP-1 transcription factor subunit)
- KCNJ16 (potassium inwardly rectifying channel subfamily J member 16)
- KDM6B (lysine demethylase 6B)
- KLF2 (KLF transcription factor 2)
- KLF6 (KLF transcription factor 6)
- KTN1 (kinectin 1)
- LIF (LIF interleukin 6 family cytokine)
- MAFF (MAF bZIP transcription factor F)
- MCL1 (MCL1 apoptosis regulator, BCL2 family member)
- MT1HL1 (metallothionein 1H like 1)
- MT1X (metallothionein 1X)
- MT2A (metallothionein 2A)
- MTHFD2 (methylenetetrahydrofolate dehydrogenase (NADP+ dependent) 2, methenyltetrahydrofolate cyclohydrolase)
- MYC (MYC proto-oncogene, bHLH transcription factor)
- NAMPT (nicotinamide phosphoribosyltransferase)
- NCALD (neurocalcin delta)
- NFE2L2 (NFE2 like bZIP transcription factor 2)
- NFIB (nuclear factor I B)
- NIBAN1 (niban apoptosis regulator 1)
- NQO1 (NAD(P)H quinone dehydrogenase 1)
- NR4A1 (nuclear receptor subfamily 4 group A member 1)
- PER1 (period circadian regulator 1)
- PHLDA1 (pleckstrin homology like domain family A member 1)
- PHLDA2 (pleckstrin homology like domain family A member 2)
- PPP1R15A (protein phosphatase 1 regulatory subunit 15A)
- RGS1 (regulator of G protein signaling 1)
- RHOB (ras homolog family member B)
- RRAGD (Ras related GTP binding D)
- SAT1 (spermidine/spermine N1-acetyltransferase 1)
- SERPINA3 (serpin family A member 3)
- SERPINE1 (serpin family E member 1)
- SERTAD2 (SERTA domain containing 2)
- SLC7A1 (solute carrier family 7 member 1)
- SLC7A11 (solute carrier family 7 member 11)
- SRC (SRC proto-oncogene, non-receptor tyrosine kinase)
- STC1 (stanniocalcin 1)
- STC2 (stanniocalcin 2)
- TACSTD2 (tumor associated calcium signal transducer 2)
- TNPO1 (transportin 1)
- TRIB1 (tribbles pseudokinase 1)
- TRIB3 (tribbles pseudokinase 3)
- TXNRD1 (thioredoxin reductase 1)
- UCHL1 (ubiquitin C-terminal hydrolase L1)
- VWF (von Willebrand factor)
- ZBTB16 (zinc finger and BTB domain containing 16)
- ZBTB18 (zinc finger and BTB domain containing 18)
- ZFP36 (ZFP36 zinc finger CCCH-type)
- ZFP36L1 (ZFP36 like 1 zinc finger CCCH-type)
- ZFP36L2 (ZFP36 like 2 zinc finger CCCH-type)
- ZYX (zyxin)

Decreased expression (28):
CD36, PAPSS2, CRIP1, ANK3, ENPP2, RPL27A, PRKCB, PDZD2, CXCL14, MAT2A, CTSV, IFRD2, DMD, TPBG, GJA1, CEBPA, CGA, ANXA4, AFP, S100A8, AUTS2, FLRT3, RPS11, C6orf62, IMPA2,
EIF4B, SLC39A8, EPB41L4B
